Organism: Homo sapiens
Source: Enrichr library LINCS L1000 Chem Pert
Set type: genes differentially expressed after treatment with a drug or compound
Resource: https://clue.io/

Up-regulated or higher (49):
ADCYAP1, AKAP10, AKIRIN2-AS1, AKR1A1, APEH, APOOL, ARFGAP1, ARTN, ASMTL, ATP5PF, AURKA, BCKDHB, BNC2, CACNA1I, CAST, CCDC144A, CCL5, CEP104, CKAP4, CREBL2, DAG1, DDX17, DDX52, DECR2, DHRS12,
DNAH3, DRD1, EHMT1, EIF1AX, EPHX2, FAM50A, FBXO24, GNAI3, HAUS5, IER3, IQGAP1, ITGB2, KCNQ1, KIT, LIMK2, MTF2, NPRL3, NR0B1, NR0B2, PLS1, POLG2, PROS1, RBM6, ZNF91

Down-regulated or lower (32):
PPWD1, UTP14A, FAM149B1, GAPDH, FAS, FZD1, BCR, DYRK1B, CPM, URI1, CCR1, COCH, ACBD3, HMGCS1, POU4F2, CASP3, NRIP1, AGER, LHX1, DNAJB2, IL1B, PLEKHH3, LAMB4, ATMIN, TNF,
ATP2A3, LRRC15, CXCR5, ARHGEF17, GUF1, API5, PPFIBP2

Gene set: CPC013 NPC 24H-BRD-K93578426-10.0
